Organism: Homo sapiens
Source: Harmonizome dataset NIBR DRUG-seq U2OS MoA Box Gene Expression Profiles
Set type: drug perturbation
Association: gene-drug perturbation associations by differential expression of gene following drug perturbation
Measurement: gene expression by RNA-seq

Increased expression (39):
RRP9, MYL6, RPL37A, IRAK1, PHF24, PRR11, SMAD5, TUBB, GAPDH, MAGED4B, SEC61A1, ABHD14B, SNRPB, SMARCC2, TNFRSF1A, VPS72, FBXW5, TPRG1L, AFF2, UBXN1, UBL7, PLXNB2, AXIN1, SLC6A13, SRMS,
ZDHHC24, TTYH1, DCXR, KRT17, EIF5AL1, TUFM, GPC1, CPA4, NRBP1, PCOLCE, TRMT2A, TRIOBP, CCT7, EPHA2

Decreased expression (164):
RPS23, UQCRFS1, PPA1, NPM1, RSL24D1, RPL27A, GMNN, CSE1L, PPP1CC, RPL9, RPS12, KPNA2, RPS27A, RPL5, RNF11, COX6C, RPS17, SPTLC1, RPS6, RABEP1, RPS20, LDHB, DPM1, RPS8, CREB1,
SF3B6, NDC1, TUBB6, RPL12, FBXW11, TPM1, RPL23, UQCRQ, KCNK1, SRSF3, TWF1, DBI, CHCHD2, TPT1, PCLAF, RAN, RXYLT1, PSMB5, ATG12, MRFAP1, TMSB10, RPL27, SRFBP1, MAGED1, RPS3A,
ENY2, LSM5, COQ10B, PRKD3, RPS29, CD9, RPS13, CENPW, RCAN2, RPL11, PHF20L1, MTURN, PSMA1, XRCC5, TARDBP, CALM2, GNL3, HNRNPF, MAT2B, ATP6AP2, CNIH1, SMG1, ATP5F1B, RPL31, HSPA12A,
GTPBP4, ARPC2, NDUFAF2, MTREX, FAM204A, RPS24, C11orf58, EIF4G2, NCF2, NSUN4, LRRC37B, GNAS, XRCC6, RPS4X, UBE2K, PRKDC, OLA1, EEF1A1, EZH2, CBX3, SLC25A3, TYMS, EEF1E1, YIPF5, ZSWIM7,
RPL23A, GLO1, RABL2B, RAD17, PARD6G, ARL8B, CDC42BPA, CDKN3, ZFP62, TOMM5, DSCC1, MRPS35, SLC25A5, NBPF1, RAI14, PPP1R8, RAD21, ALDH9A1, TPD52, NDUFS4, TMEM203, EIF1, TMPRSS5, RPS11, RRM2,
NTAN1, RPL34, TMEM181, RPA3, ARPC1A, CKS1B, MESP1, GTF2A2, JPT1, EED, ZDHHC4, IRF2BP2, SOAT2, PDP2, BIRC5, CFH, FTH1, TUBA1A, DDX5, UQCR10, SNRPG, STX3, HMG20A, EIF3L, EHBP1,
SFMBT1, UBE2E3, WTAP, C1GALT1, MRPS23, TUBA1B, ZC3H15, CCT4, ANAPC13, HIF1A, RAB5IF, DUSP11, MRPS16, ACOT13

Set: BF-79-GG96_0.1uM
Dose=0.1uM, Idebenone, Antioxidants;Calcium Channel Modulators targeting CACNA1A, CACNA1B, CACNA1C, CACNA1D, CACNA1E, CACNA1F, CACNA1S, CACNB2, CACNB4, CACNG1, CACNA1I, CACNA1H, CACNA1G, CACNA2D2, CACNG3, CACNG2, CACNG5, CACNA2D3, CACNG8, CACNA2D4 (Novartis, 3686)
Link: https://pubchem.ncbi.nlm.nih.gov/compound/3686
